Organism: Homo sapiens
Source: CM4AI KOLF21J CRISPRi Gene Perturbation Atlas, Harmonizome

Up-regulated genes (203):
A1CF, ABCA13, ABCA8, ACSM4, AKR1A1, ALDOA, ALOX5AP, ALX3, AP1S1, APOL6, AQP6, ARHGDIB, ARL5C, ARMH2, ASPN, ASTN1, ATP5PF, AVP, AZGP1, B3GNT6, BCL2L15, BPIFB3, C4orf50, C8orf74, CAGE1,
CBLN3, CCDC170, CCDC27, CCDC9B, CCN6, CD19, CD1C, CD33, CD34, CD80, CDC20B, CDH8, CEBPE, CHRNA1, CHTF8, CIB4, COMMD1, COX4I2, CYCS, DERPC, DES, DOK7, DSEL, DSG1, DUXB,
DYNAP, DYNLRB2, ELP2, ENTPD7, EXOC1L, EXOC2, F2RL3, FAM135B, FCN1, FETUB, FGF10, FGF7, FKBP1C, FLII, FOXI1, GADL1, GARIN1A, GJB2, GJB6, GJC2, GLI4, GLIPR1, GPR55, GRAP, GRPEL2,
GTF3C3, H1-6, HBA1, HBG2, HIGD2B, HLA-DQA2, HLA-DQB2, IL23R, IL33, IL9R, IRX1, ITPA, IVNS1ABP, KCNK18, KCNK2, KCNQ5, KRTAP9-2, KSR1, LGALS4, LIAT1, LMOD2, LONRF3, LRRC71, MAGED4B, MAGIX,
MAPKAPK5, MARCHF7, MARVELD2, MCCD1, MCIDAS, MEOX1, METTL15, MID2, MLC1, MRFAP1, MUC5B, MYEOV, MYH6, MZT1, NCCRP1, NFIX, NKX3-1, NOPCHAP1, NPL, NSMCE3, NUTM2B, NYAP2, OAZ3, PAX3, PAX6,
PBOV1, PCDHGA4, PDF, PGR, PHKG2, PLEKHG7, PLN, PRICKLE4, PRND, PROZ, PTGS2, PTPRA, PXDNL, RANBP1, RAP1B, RASAL3, RBBP8NL, RD3, RDH8, RENBP, RGS7, RIMBP3C, RLBP1, RNLS, RPL27,
RPL27A, RPL31, RPS23, S100A1, SAMD12, SAXO2, SCNN1G, SDSL, SERPINB4, SFXN1, SHISA8, SHISAL2A, SIDT1, SLA2, SLC10A6, SLC25A52, SLC2A5, SLC30A4, SLC38A3, SLC6A5, SMIM26, SMIM43, SPDYC, SPINK13, SQOR,
SSTR3, ST6GALNAC6, STMN4, SULT2A1, SYCP1, TBC1D21, TBPL2, TEKTL1, TENM3, TEX13B, TEX48, TFE3, TM4SF20, TMEM183A, TMEM191B, TMEM235, TMIGD1, TMIGD2, TNIP3, TOMM20L, TTC39C, UBL4A, VPS29, WNK4, XRRA1,
ZFYVE19, ZMYND10, ZNF358

Silenced gene: BZW1
